LJP006 MDAMB231 3H-AZD-5438-3.33
Homo sapiens, Enrichr library LINCS L1000 Chem Pert

Set type: genes differentially expressed after treatment with a drug or compound
Resource: https://clue.io/

Up-regulated or higher (53):
ABCG1, ACP6, ALDH5A1, ANK3, ARF3, CD200, COL11A1, COL1A2, COL3A1, COMP, FAR2, FKBP1A, FLT1, GALNT12, GPC4, HDGFL3, HLA-DPA1, HLA-DPB1, HLA-DRA, HOOK2, HOXC6, IFITM1, IGFBP2, LAPTM4B, LIMCH1,
LPL, LTA4H, MACROH2A1, MAOA, METTL9, MS4A6A, NCF2, NPR3, NREP, NRGN, PDGFRA, PECAM1, PHKB, PLCB4, POSTN, PRKAR2B, RAB25, RAB31, SCNN1A, SEL1L3, SERPINE2, SLC1A1, SPINT1, SPINT2, TCF4,
THBS2, THY1, TSPAN8

Down-regulated or lower (144):
- SGK1 (serum/glucocorticoid regulated kinase 1)
- SUV39H1 (SUV39H1 histone lysine methyltransferase)
- SMURF2 (SMAD specific E3 ubiquitin protein ligase 2)
- FEM1C (fem-1 homolog C)
- NRIP1 (nuclear receptor interacting protein 1)
- SPRR3 (small proline rich protein 3)
- F3 (coagulation factor III, tissue factor)
- FAS (Fas cell surface death receptor)
- UGCG (UDP-glucose ceramide glucosyltransferase)
- JUN (Jun proto-oncogene, AP-1 transcription factor subunit)
- DCLRE1C (DNA cross-link repair 1C)
- ATF3 (activating transcription factor 3)
- CKS2 (CDC28 protein kinase regulatory subunit 2)
- PTN (pleiotrophin)
- EFNB2 (ephrin B2)
- IER3 (immediate early response 3)
- RAD9A (RAD9 checkpoint clamp component A)
- GEM (GTP binding protein overexpressed in skeletal muscle)
- ELL2 (elongation factor for RNA polymerase II 2)
- NKX3-1 (NK3 homeobox 1)
- KRT15 (keratin 15)
- NUP62 (nucleoporin 62)
- CCNF (cyclin F)
- CDCA4 (cell division cycle associated 4)
- TES (testin LIM domain protein)
- SLC30A1 (solute carrier family 30 member 1)
- RND3 (Rho family GTPase 3)
- CLU (clusterin)
- KDM3A (lysine demethylase 3A)
- MT2A (metallothionein 2A)
- AQP3 (aquaporin 3 (Gill blood group))
- ABL1 (ABL proto-oncogene 1, non-receptor tyrosine kinase)
- EIF5 (eukaryotic translation initiation factor 5)
- RAP2B (RAP2B, member of RAS oncogene family)
- TGFBR3 (transforming growth factor beta receptor 3)
- GADD45A (growth arrest and DNA damage inducible alpha)
- SOCS6 (suppressor of cytokine signaling 6)
- SNAI2 (snail family transcriptional repressor 2)
- FBXO5 (F-box protein 5)
- TSC22D2 (TSC22 domain family member 2)
- AKAP12 (A-kinase anchoring protein 12)
- NRG1 (neuregulin 1)
- SAP30 (Sin3A associated protein 30)
- SERPINB2 (serpin family B member 2)
- MID1 (midline 1)
- DKK1 (dickkopf Wnt signaling pathway inhibitor 1)
- CDK5R1 (cyclin dependent kinase 5 regulatory subunit 1)
- GLUL (glutamate-ammonia ligase)
- MCL1 (MCL1 apoptosis regulator, BCL2 family member)
- BRD2 (bromodomain containing 2)
- ZFP36L2 (ZFP36 like 2 zinc finger CCCH-type)
- WEE1 (WEE1 G2 checkpoint kinase)
- BMP4 (bone morphogenetic protein 4)
- PTGDS (prostaglandin D2 synthase)
- FOSL1 (FOS like 1, AP-1 transcription factor subunit)
- MAFF (MAF bZIP transcription factor F)
- ARL4A (ARF like GTPase 4A)
- RBM15 (RNA binding motif protein 15)
- MT1HL1 (metallothionein 1H like 1)
- CDKN2AIP (CDKN2A interacting protein)
- PRF1 (perforin 1)
- SACS (sacsin molecular chaperone)
- UAP1 (UDP-N-acetylglucosamine pyrophosphorylase 1)
- GPM6B (glycoprotein M6B)
- IER5 (immediate early response 5)
- SOX9 (SRY-box transcription factor 9)
- S100A10 (S100 calcium binding protein A10)
- CCNE2 (cyclin E2)
- ARL4C (ARF like GTPase 4C)
- CCN1 (cellular communication network factor 1)
- CDKN1B (cyclin dependent kinase inhibitor 1B)
- SMAD3 (SMAD family member 3)
- CYP1B1 (cytochrome P450 family 1 subfamily B member 1)
- MYBL1 (MYB proto-oncogene like 1)
- TGFBR2 (transforming growth factor beta receptor 2)
- TBP (TATA-box binding protein)
- TUBB2A (tubulin beta 2A class IIa)
- TGIF1 (TGFB induced factor homeobox 1)
- MT1E (metallothionein 1E)
- DUSP4 (dual specificity phosphatase 4)
- RNF113A (ring finger protein 113A)
- XBP1 (X-box binding protein 1)
- DYRK2 (dual specificity tyrosine phosphorylation regulated kinase 2)
- DUSP5 (dual specificity phosphatase 5)
- MT1X (metallothionein 1X)
- PTPRO (protein tyrosine phosphatase receptor type O)
- TBC1D9 (TBC1 domain family member 9)
- TENT5A (terminal nucleotidyltransferase 5A)
- MAT2A (methionine adenosyltransferase 2A)
- PDGFA (platelet derived growth factor subunit A)
- NET1 (neuroepithelial cell transforming 1)
- FZD7 (frizzled class receptor 7)
- SPRY2 (sprouty RTK signaling antagonist 2)
- KRT14 (keratin 14)
- NFIL3 (nuclear factor, interleukin 3 regulated)
- DBF4 (DBF4-CDC7 kinase regulatory subunit)
- CHD1 (chromodomain helicase DNA binding protein 1)
- RLF (RLF zinc finger)
- CITED2 (Cbp/p300 interacting transactivator with ED-rich tail 2)
- GZMH (granzyme H)
- PFKFB3 (6-phosphofructo-2-kinase/fructose-2,6-biphosphatase 3)
- AHR (aryl hydrocarbon receptor)
- PHLDA1 (pleckstrin homology like domain family A member 1)
- LGALS3 (galectin 3)
- PEG10 (paternally expressed 10)
- NAV2 (neuron navigator 2)
- CNOT4 (CCR4-NOT transcription complex subunit 4)
- DCLK1 (doublecortin like kinase 1)
- LTF (lactotransferrin)
- PIK3R1 (phosphoinositide-3-kinase regulatory subunit 1)
- TIPARP (TCDD inducible poly(ADP-ribose) polymerase)
- PLK2 (polo like kinase 2)
- PDP1 (pyruvate dehydrogenase phosphatase catalytic subunit 1)
- HES1 (hes family bHLH transcription factor 1)
- CAST (calpastatin)
- MARCKS (myristoylated alanine rich protein kinase C substrate)
- AURKA (aurora kinase A)
- YTHDF1 (YTH N6-methyladenosine RNA binding protein F1)
- SERTAD2 (SERTA domain containing 2)
- JMJD6 (jumonji domain containing 6, arginine demethylase and lysine hydroxylase)
- GBP1 (guanylate binding protein 1)
- INSIG1 (insulin induced gene 1)
- KRT13 (keratin 13)
- SIK1 (salt inducible kinase 1)
- DDIT4 (DNA damage inducible transcript 4)
- SDC4 (syndecan 4)
- ADRB2 (adrenoceptor beta 2)
- RPP38 (ribonuclease P/MRP subunit p38)
- NUP153 (nucleoporin 153)
- JCHAIN (joining chain of multimeric IgA and IgM)
- MYC (MYC proto-oncogene, bHLH transcription factor)
- GABRP (gamma-aminobutyric acid type A receptor subunit pi)
- EIF2AK3 (eukaryotic translation initiation factor 2 alpha kinase 3)
- GADD45B (growth arrest and DNA damage inducible beta)
- RHOB (ras homolog family member B)
- DNAJB1 (DnaJ heat shock protein family (Hsp40) member B1)
- MT1H (metallothionein 1H)
- CDC25A (cell division cycle 25A)
- BTG1 (BTG anti-proliferation factor 1)
- FEM1B (fem-1 homolog B)
- KRT5 (keratin 5)
- PTGER4 (prostaglandin E receptor 4)
- ADM (adrenomedullin)
- ZBTB38 (zinc finger and BTB domain containing 38)
